Organism: Homo sapiens
Source: Enrichr library LINCS L1000 Chem Pert
Set type: genes differentially expressed after treatment with a drug or compound
Resource: https://clue.io/

Up-regulated or higher (12):
ITGA2B, BIRC3, EXT1, REX1BD, ALG12, ITGB1BP1, TOX4, CENPS, IGF2R, COCH, ATP5MJ, KAZN

Down-regulated or lower (9):
- OXCT1 (3-oxoacid CoA-transferase 1)
- CHIC2 (cysteine rich hydrophobic domain 2)
- ZNF862 (zinc finger protein 862)
- BAD (BCL2 associated agonist of cell death)
- ZNF91 (zinc finger protein 91)
- CBL (Cbl proto-oncogene)
- DNAH17 (dynein axonemal heavy chain 17)
- GNAI2 (G protein subunit alpha i2)
- HEG1 (heart development protein with EGF like domains 1)

Set: CPC004 VCAP 24H-nu7026-10.0
